# Ferulic acid_HT-29

Organism: Homo sapiens
Source: Harmonizome dataset Tahoe Therapeutics Tahoe 100M Perturbation Atlas
Set type: drug perturbation
Association: gene-drug perturbation associations by differential expression of gene following drug perturbation
Measurement: gene expression by RNA-seq

Ferulic acid perturbation in HT-29 cell line (Tahoe Therapeutics)

Increased expression (100):
NDRG1, HSP90B1, TXNRD1, PABPC1, VEGFA, KRT8, EEF2, KMT2C, PLEC, SLC2A1, DSCAM, GOLGA4, MBNL2, RAD21, BIRC6, HYOU1, OGA, PDIA3, PTK2, ATXN1, MYH9, ARHGEF12, SPTBN1, HNRNPA1, UBR5,
HUWE1, KDM6A, MACF1, GCLC, HNRNPA2B1, EEF1A1, RPL23, DNAJC3, RPL3, HSP90AB1, P4HB, KRT18, HELZ, YBX1, PRRC2C, CNOT12, ADAM17, CSNK1A1, NUMA1, TNIP1, ANKRD11, ITGB1, CALR, SBF2, FNDC3B,
RBM39, NUP58, MKI67, COG5, ZFAND3, MGAT5, MAL2, PPP1R15A, RB1CC1, RBM33, EXT1, ZMYM2, PTEN, FAM13A, SRRM2, PIK3C2A, LOC112694756, ADARB1, PAN3, ZNF292, EIF4B, PPP6R3, RICTOR, SMAD3, SND1,
USP9X, MSN, RPS12, ANKRD12, BTBD9, MYO18A, CTNND1, ESRP1, UBE2D3, GARS1, TAF15, WNK1, WAC, NCOR2, UBR4, SUPT5H, GSK3B, FHIP1A, HSPA9, NCKAP1, GFPT1, FNIP1, LENG8, LUC7L2, TPM3

Decreased expression (100):
- TPT1 (tumor protein, translationally-controlled 1)
- KRT20 (keratin 20)
- CD55 (CD55 molecule (Cromer blood group))
- LOC102724023 (glutamine amidotransferase class 1 domain containing 3B)
- ATP1B1 (ATPase Na+/K+ transporting subunit beta 1)
- SLC12A2 (solute carrier family 12 member 2)
- MYH14 (myosin heavy chain 14)
- CYP3A5 (cytochrome P450 family 3 subfamily A member 5)
- ITPKC (inositol-trisphosphate 3-kinase C)
- LAMA4 (laminin subunit alpha 4)
- SCD (stearoyl-CoA desaturase)
- AHNAK (AHNAK nucleoprotein)
- TNFRSF21 (TNF receptor superfamily member 21)
- LMO7 (LIM domain 7)
- MYO1E (myosin IE)
- POF1B (POF1B actin binding protein)
- PITPNC1 (phosphatidylinositol transfer protein cytoplasmic 1)
- EZR (ezrin)
- PTPRK (protein tyrosine phosphatase receptor type K)
- TJP1 (tight junction protein 1)
- KLF3 (KLF transcription factor 3)
- TRIB1 (tribbles pseudokinase 1)
- DIAPH2 (diaphanous related formin 2)
- NAALADL2 (N-acetylated alpha-linked acidic dipeptidase like 2)
- SERPINA1 (serpin family A member 1)
- PDE4D (phosphodiesterase 4D)
- BAIAP2L1 (BAR/IMD domain containing adaptor protein 2 like 1)
- TMC5 (transmembrane channel like 5)
- MMP7 (matrix metallopeptidase 7)
- ZSWIM6 (zinc finger SWIM-type containing 6)
- GCC2 (GRIP and coiled-coil domain containing 2)
- ZMYND8 (zinc finger MYND-type containing 8)
- CCSER1 (coiled-coil serine rich protein 1)
- MAML3 (mastermind like transcriptional coactivator 3)
- WNT2B (Wnt family member 2B)
- FRY (FRY microtubule binding protein)
- JUN (Jun proto-oncogene, AP-1 transcription factor subunit)
- NTN4 (netrin 4)
- ROCK2 (Rho associated coiled-coil containing protein kinase 2)
- ID1 (inhibitor of DNA binding 1)
- ZBTB20 (zinc finger and BTB domain containing 20)
- FTH1 (ferritin heavy chain 1)
- RNF213 (ring finger protein 213)
- KLK10 (kallikrein related peptidase 10)
- TMEM123 (transmembrane protein 123)
- CD2AP (CD2 associated protein)
- RPS24 (ribosomal protein S24)
- CBL (Cbl proto-oncogene)
- AREG (amphiregulin)
- KRT19 (keratin 19)
- FOSB (FosB proto-oncogene, AP-1 transcription factor subunit)
- S100A6 (S100 calcium binding protein A6)
- GCNT3 (glucosaminyl (N-acetyl) transferase 3, mucin type)
- GAREM1 (GRB2 associated regulator of MAPK1 subtype 1)
- SOX4 (SRY-box transcription factor 4)
- PPARD (peroxisome proliferator activated receptor delta)
- MUC13 (mucin 13, cell surface associated)
- PARP14 (poly(ADP-ribose) polymerase family member 14)
- CYP1B1 (cytochrome P450 family 1 subfamily B member 1)
- EPB41L5 (erythrocyte membrane protein band 4.1 like 5)
- RDH13 (retinol dehydrogenase 13)
- GMDS (GDP-mannose 4,6-dehydratase)
- RHPN2 (rhophilin Rho GTPase binding protein 2)
- NECTIN2 (nectin cell adhesion molecule 2)
- RPS6 (ribosomal protein S6)
- CEACAM1 (CEA cell adhesion molecule 1)
- ERN1 (endoplasmic reticulum to nucleus signaling 1)
- CFTR (CF transmembrane conductance regulator)
- NPC1 (NPC intracellular cholesterol transporter 1)
- GAPDH (glyceraldehyde-3-phosphate dehydrogenase)
- ITGA1 (integrin subunit alpha 1)
- PDLIM5 (PDZ and LIM domain 5)
- MAML2 (mastermind like transcriptional coactivator 2)
- KLF10 (KLF transcription factor 10)
- ETV6 (ETS variant transcription factor 6)
- MACC1 (MET transcriptional regulator MACC1)
- PAPSS2 (3'-phosphoadenosine 5'-phosphosulfate synthase 2)
- FOXP1 (forkhead box P1)
- S100A10 (S100 calcium binding protein A10)
- CA12 (carbonic anhydrase 12)
- KLF5 (KLF transcription factor 5)
- PCED1B (PC-esterase domain containing 1B)
- SLC38A1 (solute carrier family 38 member 1)
- IRF2BP2 (interferon regulatory factor 2 binding protein 2)
- DGKH (diacylglycerol kinase eta)
- SULT2B1 (sulfotransferase family 2B member 1)
- GNGT1 (G protein subunit gamma transducin 1)
- B4GALNT3 (beta-1,4-N-acetyl-galactosaminyltransferase 3)
- HMGA2 (high mobility group AT-hook 2)
- SNTB1 (syntrophin beta 1)
- GSN (gelsolin)
- RRBP1 (ribosome binding protein 1)
- MECOM (MDS1 and EVI1 complex locus)
- FHL2 (four and a half LIM domains 2)
- EPS8 (EGFR pathway substrate 8, signaling adaptor)
- PRR5L (proline rich 5 like)
- BCAS1 (brain enriched myelin associated protein 1)
- ZFP36L2 (ZFP36 like 2 zinc finger CCCH-type)
- ACTG1 (actin gamma 1)
- PAQR5 (progestin and adipoQ receptor family member 5)
